Organism: Homo sapiens
Source: Enrichr library L1000 Kinase and GPCR Perturbations
Set type: genes differentially expressed after knockdown, knockout, mutation or overexpression of the named gene
Resource: https://clue.io/

Up-regulated or higher (300):
PSG1, ZSCAN5A, TNIP2, DNASE1, CBLB, MOB1A, RPL3, ACTA2, PARP11, CAPN10, ATXN2L, SP3P, ESRRA, GDF5, ZNF614, RPL8, APEX2, IKZF4, GRK2, UPF1, CCT5, PSG11, PRY, SLC5A5, CLCNKB,
TRPM3, TBX1, RFX2, SQSTM1, AURKC, SOX30, CCHCR1, PDPN, HECW1, PCDHGA1, CFAP74, SIGLEC8, MAU2, AFG2B, NSUN7, SYDE1, PDGFRA, SLC18A3, ANKS1B, ZNF79, FCGR1A, COL19A1, SPICE1, CD84, OR2S2,
DTWD1, SGK2, URB1, DNAH3, PKDREJ, DHX34, N4BP1, GNL1, CDK18, PDZD7, CRELD1, NR1H2, ABCA2, RPL5, FAM149B1, DUX4L8, HERC6, WRAP73, BAIAP2L2, PPP2CB, GMEB2, RECQL5, STARD5, TLL2, NCR1,
ELK1, SMIM2, PRDM16, VPS50, FAM182B, MECR, ZNF205-AS1, OR7C1, ZNF613, IVD, TCL6, ZFTRAF1, ATP4A, RPL37, RBM19, PDIA2, SYF2, SRF, CHRNE, GPC1, RPS14, ELMO2, SIRT6, AFTPH, LY6G6D,
IHH, USP29, RPL24, TRADD, FBP2, JMJD7, TRIM15, SLC12A3, COPA, COX7C, MC2R, RPL7A, ARFRP1, TM9SF4, HAND2, LPA, GPR137, WRNIP1, OR2B2, HYDIN, LGALS13, NCSTN, MVK, F2RL3, RARS2,
MON2, RBMY2FP, RAD51D, DNAH17, USP7, RELA, CLEC4M, ATP2B3, NFS1, OR2B6, IGHMBP2, CFAP70, IFNA16, PDPK1, HCN2, TBC1D29P, PDPR, RNASEL, MYCT1, GLE1, TMEM238L, ACADS, AVPR1B, L3MBTL1, INSIG1,
SH3GL3, MUS81, LPCAT3, TXNRD3, ZNF274, GLP1R, PEX16, BTRC, AKIRIN2-AS1, PIK3R4, ZSCAN2, RNF17, RECK, RARB, MC5R, NFKB2, OR2J2, DCAF15, CACNA1G, VRK3, ARNT, JAK3, TTTY2, TNKS, DDX51,
FOXP3, MSX2, WNT11, IL22RA1, ACVR2B, THRA, FAM120A, ARL4D, LOC399904, MED9, TRMT44, TIAM1, LRRN2, ATG4B, PI4K2A, ALX3, CYLC1, RPL18, OR7E24, LCOR, MZF1, SPN, ATP4B, LOC100507284, CRYBG2,
PAXBP1, PCDHGB6, CTAGE1, GRTP1, ACOT11, BTN2A3P, TMLHE, MYH14, LDLR, PRKCG, MKRN7P, MYT1, TGM5, RPLP0, IFNA10, PTCH1, ADAMTS6, ZNF493, ATG3, OR7E19P, CEP152, CACNA1B, DCAF17, ZNF324, CPLANE2,
SOX15, HR, DHX58, SMPD2, GTPBP1, MR1, NOS1, USP49, SYT2, DKFZP434A062, ATF6, FCN2, CRYBA4, PSG3, NPVF, CCNP, SIX5, WNT2B, FTL, LCMT2, GSTT4, RPL23AP53, CHRNA6, EPB41L1, PRR13,
IMPG2, MTERF4, ZZEF1, CACNG4, EML2, ETFDH, IFNW1, SREBF2, MAPK8IP3, SLC66A3, PSG2, ATPAF2, PNMA3, SUPT7L, UNC5C, PSG9, MARS1, MGC2752, KRT19P2, E2F4, OR1D2, HCG4B, SZRD1, CBFA2T2, VPS39,
LPAL2, PPARD, HAND2-AS1, ISCU, DNAAF8, NAA60, PSG6, NEU2, EED, NHLRC2, ATG13, LAMA1, OXT, SLC35F6, SLCO1A2, SAA3P, FAM204A, ADAM22, GTF3C2, TAFAZZIN, CLOCK, PRKAG2, MMP27, STX11, KCNE2

Down-regulated or lower (300):
ANXA2, GNAO1, ZNF639, RPL21, HSPA8, CTSD, INSL6, UBE2B, MGC12488, SLC24A1, TSR1, CDK7, SVIL, RPN1, HNRNPU, CCN2, ZSCAN12, AAK1, CAPZA2, NAGLU, HACD3, CNOT8, PRKN, NKX2-1, KPLCE,
RPLP2, ADGRE1, ATXN7, CCT6A, MAGEF1, RRP15, KIR3DX1, PRRC1, ZNF41, SAG, NPHP1, ADSL, FBXO41, MSH3, RAP2B, UROS, TTC12, LRP5L, SLC33A1, MATR3, PSME2, OSBPL10, GPR45, OCM2, SEC24D,
SYNJ2, MEPE, TLX1, SNTG2, PIN4, VIPR2, TMEM209, SETD2, SELL, ZKSCAN7, IDH1, TESPA1, GPR75, PGAP2, PHC3, LSM5, GGCX, KEL, PFKFB4, TRD, NUP93, ANGPT4, TRMO, LYZL6, CHD9,
RBBP9, PRDX2, OAZ3, LINC01963, DPF1, APEX1, OTOF, AMOT, ARCN1, PIN1P1, ANP32A, SRP19, HNRNPA1, TGFBRAP1, PPIB, CCDC40, EVPL, RPS27, NT5DC2, DRG1, ZNF609, RPL9, ZNF764, LRTM1, APC,
BRS3, MDH2, RNF121, GPR107, CLN6, EDEM1, IL17RC, SRPK2, CCDC134, CTCF, KLHDC10, TCEAL4, PRDM2, PLK4, TIMCC, ZIC4, PFDN4, LIMK1, SP140, CCSER2, PSMD12, RTCB, CDKL2, PVT1, PCF11,
ROS1, TOP3A, AKTIP, ST8SIA2, SARS2, HIF1A, TNK2, RWDD2A, ATP5MC3, PCMT1, RGR, UNC45A, RPS4X, LARGE1, PKD2L2, KCNC3, TRIM33, ST3GAL4, C3, CHRNA10, SAFB2, TUB, BAZ1B, LOC729164, FOXD2,
TNMD, KLHL22, TNFRSF25, SMAD4, SBNO1, H3-4, TMF1, PSMA4, FGD2, JPH2, MBIP, RRP1B, RNF111, PSMC6, ALX4, THAP11, ILKAP, CIITA, FBXL18, FRS3, ASIC4, OR10C1, PDE6B, TEX264, PRKAR2A,
ATAD5, TRIM3, RNF31, H4C7, HMGB3P1, RREB1, HSPA9, CRBN, NUDT7, FBXO24, VWA7, MFAP3, CLTA, AGFG2, SRSF3, HTR1A, HDAC3, PTGER1, FOXL1, UMPS, DPY19L1P1, ZNF208, RASGRP2, TMSB10, ARHGEF17,
SMARCC1, GAB1, PBRM1, GP6, PTGES3, RGS12, IRGQ, MCPH1, CIAPIN1, PSME1, CCR6, CRYGC, BTD, ERAP2, SFPQ, DLGAP1, RCAN3, GFRA2, PTEN, FOXN1, GABRG2, CORT, RHOBTB2, CALM2, CARD9,
MAP3K13, MTMR10, GNAI1, COLQ, FOXE3, CBX3, TBX6, CACNG1, INTS15, LATS1, NBN, RBM3, TOMM70, LOC100129648, CCDC87, MSANTD2, LRRC3, RDX, H4C1, PSMC3, GPR31, AKAP5, CMA1, PSMD2, CDK13,
BAIAP2, UCP1, RPS13, KRT36, NME1, KRT18, ANXA2P3, MCTP2, MAPK4, KRT84, HOXC6, KDELR2, ABCC9, DHX57, PRO2964, PPEF1, ST3GAL5, YIPF6, C1QBP, COQ7, NMD3, BCAN, LRRC8E, KCNH6, HNF1A,
GRIP1, GOLGA2P5, TARDBP, KLHL25, TMA16, KDM3B, FSTL4, LOC100131532, SKIC8, GRM8, RBFA, GTF2H1, SIGMAR1, RBP3, SUMO2, INTS7, MAL, HCRTR2, TXNDC9, SGF29, CROCC, AKAP6, MED8, KCNA3, HMGB1

Gene list: LRRK2 knockdown 96h HEPG2
